Organism: Homo sapiens
Source: Enrichr library L1000 Kinase and GPCR Perturbations
Set type: genes differentially expressed after knockdown, knockout, mutation or overexpression of the named gene
Resource: https://clue.io/

Up-regulated or higher (300):
ATAD2B, ADGRV1, PRDM16, PLEKHM2, ERC2, MYH15, MEAK7, HOXD3, BCAT2, ATG10, NR5A1, GORASP2, FDFT1, RAPSN, PDE7B, COPS2, MACO1, FAM110D, RMC1, MAEA, ZNF253, VENTX, XPNPEP3, FLRT1, SELENOF,
ZNF557, SCAMP4, CBY1, NOX1, MBOAT7, MIA2, TRDN, FSCN2, XKR8, NDST1, ENTREP3, COPS3, NXPE4, CSPP1, TBC1D2, ANKS1B, EPB41L5, TFDP3, INSIG1, LBX1, CYP2B6, SEC24B, EIF3M, IL21, TCIRG1,
CBLB, RUBCN, UBAP2L, MYOZ2, GPRIN2, RFPL3, MARK4, CAV3, ADAMTS9, LDHB, PRDX6, ZDHHC6, LINC00474, ADAMTSL2, TUBB6, ACTA1, MB, FAM193A, YAP1, GREB1, LINC00260, IRGQ, TBR1, COL4A4, SLC25A17,
AQR, PGLYRP1, CD101, POLL, NEUROD4, PPARA, RAB30, TK1, PCSK6, LPAR2, GIPR, TPM2, CSRP3, PKN2, ATF5, CCT8, MTARC1, ACTB, LAMP1, NCOA2, ZFHX3, RPL30, APC2, FAT4, DYSF,
SARDH, GID4, FLCN, PHF24, ASIC2, CEP152, MYL3, SH2D1A, EPPK1, GPR4, DAZL, TNNT3, CENPC, LSR, PTENP1, STAM, RPS12, PRKCG, MYH2, TBCA, ALDH6A1, FBXL5, ZFR2, IL12RB1, P3H1,
CHP2, RANBP17, CRYZL1, GLMN, LRP2, TBC1D22A, AFF4, SCARF1, PPP2R2B, FGF13, COL1A1, LRRC23, TAC3, ZSCAN16, PCDH8, GAST, ECHDC3, FSHB, MARCHF5, SREK1, ESRP2, MPDZ, PRPF38B, TEX14, RAB38,
MFAP1, MED9, TNFSF11, AFAP1, TKT, CALD1, MEX3D, SERTAD3, CDS2, GABPB1, ZNF586, YY2, PRKRA, ARHGEF10, MYOZ3, CAPN6, TMSB10, PITPNA, CCNP, MAPK4, ELAC2, IDI1, CACNA1S, IGH, HES2,
TNRC6B, NOTCH1, MRPS18B, EBF2, BICRA, TNNC2, PLAG1, CLBA1, PIP5K1C, DESI1, TMEM156, WDR25, PODXL, TAFAZZIN, NBEAL2, CEBPZ, ZSCAN2, RERGL, NFYC, HEATR6, PTH2R, AAMP, OR10C1, NRDE2, RPL13,
ZNF507, NXN, CSDC2, CHRNA6, GRTP1, HTN3, MYOT, ATP6V1D, OSBPL9, LRRC42, MMRN2, COPB2, CYRIA, GLP2R, GPC1, SLC34A2, TNNI3K, PKD1P1, PRRC2A, SSB, AGXT, UBE2K, UIMC1, STK25, CKMT2,
DCAF6, SOAT1, USO1, NFKB2, GRIA3, PI15, TNFAIP1, RSU1, NXF3, ZMYM3, CTBP2, PACSIN3, ZNF140, HMGB3P1, ATXN7L1, NKX2-5, CEP43, ZYX, PRPS1, RPGRIP1, LRRC3, LDB3, MYOZ1, RLF, PTEN,
PSEN1, ADAP1, ANGPT4, FHIT, STX3, HPS6, LIPA, TNNI1, TMED10, RBMS2, TBC1D30, STAG3, TGFB3, KANK3, LYZL6, ASCL3, SPIDR, LILRA5, NUFIP1, GAMT, PSMA6, FASTKD2, NCOR1, RPL21, CITED1,
NOS1AP, RNF44, PKIA, DAAM1, MTF2, ART1, SLC18A3, MYBBP1A, PARP6, PAWR, TAF4, CPNE6, DOK4, SLC35G2, TAF7, FLII, CSRP2, RPAIN, INTS11, RRAD, COQ7, UQCRC2, TBX6, FLJ20712, COL14A1

Down-regulated or lower (300):
PIN1P1, NOS2, IL11, NEU2, TCOF1, CLDN14, PLAT, PLEKHA8P1, TBC1D2B, CRYGA, NOL8, LRP10, CHCHD3, WIPF1, NCDN, HPS4, HTR1F, SH3BGRL3, GPATCH3, PIM2, OR2H1, GATA3, RNF113A, GCK, CUL4B,
ILKAP, SNX29, GNAQ, AP1S2, BNIP1, FBLN2, OTUD7B, MAGED2, KCNC3, LIME1, MANBA, RUSF1, SMG5, NHP2, ZNF324, HOXB8, EPM2A, LOC100507009, MAMLD1, MYH9, WNT1, RPS15, GET3, ZMIZ1, B4GALT6,
TNK2, SF3B2, ABCD4, DCTN6, CDK5R2, ZNF609, GOLM1, KIF21B, CNTNAP1, FUS, USP19, SCN9A, KIR2DL1, TAOK3, SHOX, CRYGC, THTPA, RUNDC3B, TINF2, GPR173, ZNF460, HOMER2, ITGA10, LSM4, MC3R,
ANXA2, GABARAPL1, POLR2J, EPYC, GNAZ, PRKAB2, PREB, FBXO24, FRY, HLA-DMA, ORC2, CNOT1, ST8SIA4, SMAGP, ARHGEF1, B3GNT3, PAGR1, UBN1, CASR, MRPS34, CSK, CCNO, ZNF562, SHC3, CD63,
MERTK, MAP2K5, CMKLR2, HABP4, JUND, RPS4X, LRP1, PSD4, ROBO3, ST8SIA5, PRMT7, IBTK, ZKSCAN1, SOD2, MC1R, PAFAH2, OTOF, GML, KLK15, KXD1, PCDHGA3, SMG6, CLNS1A, LIMA1, PIK3CG,
ZNF365, SOS2, CLPTM1, UBIAD1, PTPN9, TEX13B, TWF1, TESK2, HNF1A, VEGFB, GHITM, C22orf31, IPPK, RECQL4, CT55, ADAMTS1, MLLT10, WDR77, TIA1, SBF1, LPO, DCAF1, PDGFRA, DICER1, SKP1,
TCL6, ADRB1, LIPC, TBC1D10B, NR2F6, PSEN2, RPS21, PRPF18, SF3B3, KDM4C, NBR2, STARD13, GSTK1, ASTN1, BOLA1, RPS19, ESF1, MGAT4A, PTCD2, NR1I3, RASSF1, CRYBB2P1, HGC6.3, GOT2, P2RX2,
ARL3, CDKN2A, SNED1, PIGT, RNF31, PWP1, RSRC2, AKR1A1, RPS13, ATG12, JAK1, VIL1, EIF1, HINT1, STXBP2, DDR1, SEC61B, GTPBP3, LNPEP, MOK, BLCAP, IDS, LRRC8E, CHRD, ATF6B,
XYLB, BMP10, FGF1, SOX30, MASP2, TLE5, ABCB1, LINC00472, RBCK1, TTC9, COL13A1, TGFB1I1, EXT2, HRAS, NMNAT2, GPR12, PLPPR1, MYG1, PPP6R3, MON1B, SAP30, BMP8B, PPP2CB, AMPD3, RPS23,
CAPZB, EZH1, XIAP, PEX26, MAP3K6, NOL7, IDUA, EXTL3, PPM1G, ZNF629, SCRG1, RRP7A, METTL1, PRELID3A, CBX2, UXT, KCNA6, JAK3, NDST2, ASF1A, ABL1, MPIG6B, ABHD6, DHX34, MAPK13,
PATZ1, PPIL6, FOXN2, INPP1, TSPO, LMO7, KRTAP5-9, SLC24A1, SIRT2, TSC22D4, ZNF124, ZNF276, LARP4B, EFCAB11, GPR6, SMARCA2, P2RY4, NFATC2IP, SERPINB8, EXOC7, TUBB2B, HHIPL2, ABITRAM, PTPRG, ZNF343,
SSRP1, SLC6A4, IFNA21, EPN2, MBNL3, C3orf36, SLC5A4, WASHC4, CDO1, LOC728855, RABL6, RFC2, MEF2A, EIF4G2, IK, ELAC1, DDX28, NCR2, CD44, ACSL4, PRSS1, MTMR3, FIS1, STUB1, SH2D3C

Gene set: CDK16 knockdown 96h HCC515
